# carbarsone-3250

Organism: Homo sapiens
Source: Harmonizome dataset CMAP Signatures of Differentially Expressed Genes for Small Molecules
Set type: small molecule perturbation
Association: gene-small molecule associations by differential expression of gene following small molecule perturbation
Measurement: gene expression by microarray

Increased expression (99):
- A2M (alpha-2-macroglobulin)
- A4GNT (alpha-1,4-N-acetylglucosaminyltransferase)
- ADD2 (adducin 2)
- ADGRL1 (adhesion G protein-coupled receptor L1)
- AFDN (afadin, adherens junction formation factor)
- AKAP7 (A-kinase anchoring protein 7)
- ARL4D (ARF like GTPase 4D)
- ATP11A (ATPase phospholipid transporting 11A)
- BMP5 (bone morphogenetic protein 5)
- CAMK1D (calcium/calmodulin dependent protein kinase ID)
- CCDC186 (coiled-coil domain containing 186)
- CDH10 (cadherin 10)
- CENPO (centromere protein O)
- CHRNB2 (cholinergic receptor nicotinic beta 2 subunit)
- CNR2 (cannabinoid receptor 2)
- COL1A1 (collagen type I alpha 1 chain)
- COPZ2 (coat protein complex I subunit zeta 2)
- CRHR2 (corticotropin releasing hormone receptor 2)
- CYP26A1 (cytochrome P450 family 26 subfamily A member 1)
- CYP4F2 (cytochrome P450 family 4 subfamily F member 2)
- DAG1 (dystroglycan 1)
- DICER1 (dicer 1, ribonuclease III)
- DLK2 (delta like non-canonical Notch ligand 2)
- DNAJC4 (DnaJ heat shock protein family (Hsp40) member C4)
- DUX1 (double homeobox 1)
- DVL3 (dishevelled segment polarity protein 3)
- EDRF1 (erythroid differentiation regulatory factor 1)
- EIF2AK2 (eukaryotic translation initiation factor 2 alpha kinase 2)
- ERN2 (endoplasmic reticulum to nucleus signaling 2)
- ERO1B (endoplasmic reticulum oxidoreductase 1 beta)
- ETV7 (ETS variant transcription factor 7)
- FAM30A (family with sequence similarity 30 member A)
- FAS (Fas cell surface death receptor)
- GCNT1 (glucosaminyl (N-acetyl) transferase 1)
- GK2 (glycerol kinase 2)
- GK3 (glycerol kinase 3)
- GLYR1 (glyoxylate reductase 1 homolog)
- GM2A (ganglioside GM2 activator)
- H1-6 (H1.6 linker histone, cluster member)
- HPS1 (HPS1 biogenesis of lysosomal organelles complex 3 subunit 1)
- ICA1 (islet cell autoantigen 1)
- IGFBP3 (insulin like growth factor binding protein 3)
- IGFBP5 (insulin like growth factor binding protein 5)
- IGHA1 (immunoglobulin heavy constant alpha 1)
- IL5RA (interleukin 5 receptor subunit alpha)
- JUN (Jun proto-oncogene, AP-1 transcription factor subunit)
- KIF1C (kinesin family member 1C)
- LBP (lipopolysaccharide binding protein)
- LMAN1 (lectin, mannose binding 1)
- LRP12 (LDL receptor related protein 12)
- LSP1 (lymphocyte specific protein 1)
- MAPK7 (mitogen-activated protein kinase 7)
- MBNL2 (muscleblind like splicing regulator 2)
- MERTK (MER proto-oncogene, tyrosine kinase)
- MFAP3 (microfibril associated protein 3)
- MITF (melanocyte inducing transcription factor)
- MTSS1 (MTSS I-BAR domain containing 1)
- MYOF (myoferlin)
- N4BP2L2-IT2 (N4BPL2 intronic transcript 2)
- NFAT5 (nuclear factor of activated T cells 5)
- NFATC1 (nuclear factor of activated T cells 1)
- NOL10 (nucleolar protein 10)
- NOX1 (NADPH oxidase 1)
- NXPE3 (neurexophilin and PC-esterase domain family member 3)
- NYNRIN (NYN domain and retroviral integrase containing)
- PAIP2B (poly(A) binding protein interacting protein 2B)
- PARD6B (par-6 family cell polarity regulator beta)
- PCDHGA3 (protocadherin gamma subfamily A, 3)
- PDE4C (phosphodiesterase 4C)
- PDE5A (phosphodiesterase 5A)
- PLEK (pleckstrin)
- PLIN2 (perilipin 2)
- PPP2R1B (protein phosphatase 2 scaffold subunit Abeta)
- PRIM2 (DNA primase subunit 2)
- PRX (periaxin)
- PSG9 (pregnancy specific beta-1-glycoprotein 9)
- PTGS1 (prostaglandin-endoperoxide synthase 1)
- RNF126P1 (ring finger protein 126 pseudogene 1)
- SCAND2P (SCAN domain containing 2 pseudogene)
- SLC15A1 (solute carrier family 15 member 1)
- SNCA (synuclein alpha)
- SOS2 (SOS Ras/Rho guanine nucleotide exchange factor 2)
- SPHK2 (sphingosine kinase 2)
- SYNE3 (spectrin repeat containing nuclear envelope family member 3)
- TDRD12 (tudor domain containing 12)
- TENM4 (teneurin transmembrane protein 4)
- THRB (thyroid hormone receptor beta)
- TLK1 (tousled like kinase 1)
- TMOD1 (tropomodulin 1)
- TMPO (thymopoietin)
- TMPRSS15 (transmembrane serine protease 15)
- TRIB2 (tribbles pseudokinase 2)
- TSNAXIP1 (translin associated factor X interacting protein 1)
- UBTD1 (ubiquitin domain containing 1)
- VPS50 (VPS50 subunit of EARP/GARPII complex)
- YPEL1 (yippee like 1)
- ZFX (zinc finger protein X-linked)
- ZNF362 (zinc finger protein 362)
- ZNF428 (zinc finger protein 428)

Decreased expression (99):
TTC13 SNAI2 MYL12A COBL SLC68A1 SECTM1 COPS7B RNF123 UQCC1 CDK5 BBOF1 CDKN1A VPS39 ZNF696 GLS2 ZNF282 WASF1 IFT81 SYT17 KCTD15 LAMA5 SPIDR CCNL2 CSTA H4C6
SCAI TMUB2 PAQR4 POLR3D PRSS22 IL4R RNF122 SLC26A6 GAS6 CUEDC1 FBXL6 EHMT1 RBM42 ELF3 ABHD3 PIEZO1 IPPK AGBL5 F8 SEMA4A SIK1 ZNF552 SUN2 CISH BCL11B
MBTD1 PPIP5K1 SLC26A2 CA11 HOXC11 NSMF TMEM254 COL4A5 MYL5 PTBP2 MTCL1 MAP1S CGA PPP1R13L BAHD1 DAPP1 FXR2 VWA1 SLC2A8 TRABD FHIP2B NPIPB15 PCDHB13 RHOC MTERF4
ABHD4 FAAP100 CCNO HGSNAT ACSF2 SND1 TRAPPC11 HDAC11 TUBA3D EPHA2 GLI3 RNF31 DBNDD1 PIK3C2B UBE2L6 INPPL1 NPM3 RAB4B WRAP73 R3HCC1L CHKB EFNA3 KLF10 HPS6
